Organism: Homo sapiens
Source: Enrichr library Table Mining of CRISPR Studies
Set type: hits from tables of published CRISPR screens

Genes (16):
- PWAR4 (Prader Willi/Angelman region RNA 4)
- TDRG1 (testis development regulator, piRNA precursor)
- H19 (H19 imprinted maternally expressed transcript)
- DLEU2 (deleted in lymphocytic leukemia 2)
- MEG3 (maternally expressed 3)
- MT1DP (metallothionein 1D, pseudogene)
- PTENP1 (phosphatase and tensin homolog pseudogene 1)
- CASC2 (cancer susceptibility 2)
- TUSC7 (tumor suppressor candidate 7)
- GAS5 (growth arrest specific 5)
- PTCSC3 (papillary thyroid carcinoma susceptibility candidate 3)
- XIST (X inactive specific transcript)
- ZFAS1 (ZNFX1 antisense RNA 1)
- TP53COR1 (tumor protein p53 pathway corepressor 1)
- FER1L4 (fer-1 like family member 4 (pseudogene))
- DLEU1 (deleted in lymphocytic leukemia 1)

Gene list: Roles suppressor nineteen long rnas, PMC4702895 (Table1)
Study: PMC4702895
